Organism: Homo sapiens
Source: Enrichr library LINCS L1000 Chem Pert
Set type: genes differentially expressed after treatment with a drug or compound
Resource: https://clue.io/

Up-regulated or higher (63):
COQ8B PHKB EMC7 POLD4 MVB12B CCL25 AMIGO2 DCAF10 ERG BCLAF1 DDX28 CNTN1 FBXL12 C5 ENSA UBQLN2 ATP11B BTBD2 IGFBP1 APOE DNMT3L PRKAG2 CORIN CHST5 FAM149B1
VWA7 HDC HBB HAX1 ASRGL1 ETV5 AKR1C2 CFH C2CD5 ITGB5 MNAT1 ADCYAP1 ENPP1 GADD45A RBM15B CLDN7 ATP11A SSBP2 RETREG2 GYG1 TRIM13 CCDC144A PLS1 ITGB6 STX1A
TPM1 EPN2 ACTN2 XPNPEP2 JUN ADH5 UTP14A CARMIL1 KLK13 CCR9 JPT2 IFNA2 HSD17B11

Down-regulated or lower (19):
- ACTR5 (actin related protein 5)
- AHCYL2 (adenosylhomocysteinase like 2)
- ANAPC5 (anaphase promoting complex subunit 5)
- ASGR1 (asialoglycoprotein receptor 1)
- BAZ1B (bromodomain adjacent to zinc finger domain 1B)
- BCKDHB (branched chain keto acid dehydrogenase E1 subunit beta)
- CCL8 (C-C motif chemokine ligand 8)
- COPB2 (coat protein complex I subunit beta 2)
- CPOX (coproporphyrinogen oxidase)
- CTTN (cortactin)
- GATA1 (GATA binding protein 1)
- GMNN (geminin DNA replication inhibitor)
- IGHM (immunoglobulin heavy constant mu)
- ITIH4 (inter-alpha-trypsin inhibitor heavy chain 4)
- PLCB3 (phospholipase C beta 3)
- PSMD10 (proteasome 26S subunit, non-ATPase 10)
- TUBB6 (tubulin beta 6 class V)
- WASHC3 (WASH complex subunit 3)
- ZNF862 (zinc finger protein 862)

Gene list: CPC012 HT29 6H-t7765-10.0
